# CPC006 MCF7 6H-mln4924-11.1

Organism: Homo sapiens
Source: Enrichr library LINCS L1000 Chem Pert
Set type: genes differentially expressed after treatment with a drug or compound
Resource: https://clue.io/

Up-regulated or higher (73):
- AASS (aminoadipate-semialdehyde synthase)
- ABAT (4-aminobutyrate aminotransferase)
- ABCA1 (ATP binding cassette subfamily A member 1)
- AKR1B1 (aldo-keto reductase family 1 member B)
- ALDOB (aldolase, fructose-bisphosphate B)
- AMZ2 (archaelysin family metallopeptidase 2)
- ANKRD12 (ankyrin repeat domain 12)
- ANXA11 (annexin A11)
- APBB2 (amyloid beta precursor protein binding family B member 2)
- APC2 (APC regulator of Wnt signaling pathway 2)
- APOC4 (apolipoprotein C4)
- APOOL (apolipoprotein O like)
- B3GALT1 (beta-1,3-galactosyltransferase 1)
- BAP1 (BRCA1 associated deubiquitinase 1)
- BHMT2 (betaine--homocysteine S-methyltransferase 2)
- BIRC2 (baculoviral IAP repeat containing 2)
- BNC2 (basonuclin zinc finger protein 2)
- C6orf62 (chromosome 6 open reading frame 62)
- CALU (calumenin)
- CASKIN2 (CASK interacting protein 2)
- CBX3 (chromobox 3)
- CCNF (cyclin F)
- CCR9 (C-C motif chemokine receptor 9)
- CD40 (CD40 molecule)
- CD81 (CD81 molecule)
- CLN3 (CLN3 lysosomal/endosomal transmembrane protein, battenin)
- COMT (catechol-O-methyltransferase)
- CREBL2 (cAMP responsive element binding protein like 2)
- DDB2 (damage specific DNA binding protein 2)
- DGCR6L (DiGeorge syndrome critical region gene 6 like)
- DRAM1 (DNA damage regulated autophagy modulator 1)
- EDEM3 (ER degradation enhancing alpha-mannosidase like protein 3)
- EP300 (EP300 lysine acetyltransferase)
- EPS15 (epidermal growth factor receptor pathway substrate 15)
- ERG (ETS transcription factor ERG)
- ERGIC3 (ERGIC and golgi 3)
- ESR1 (estrogen receptor 1)
- FLJ42627 (uncharacterized LOC645644)
- GABRP (gamma-aminobutyric acid type A receptor subunit pi)
- GBE1 (1,4-alpha-glucan branching enzyme 1)
- GMPPA (GDP-mannose pyrophosphorylase A)
- GRM1 (glutamate metabotropic receptor 1)
- GRN (granulin precursor)
- HADHA (hydroxyacyl-CoA dehydrogenase trifunctional multienzyme complex subunit alpha)
- HEBP1 (heme binding protein 1)
- HLF (HLF transcription factor, PAR bZIP family member)
- HLTF (helicase like transcription factor)
- HNRNPAB (heterogeneous nuclear ribonucleoprotein A/B)
- HNRNPH2 (heterogeneous nuclear ribonucleoprotein H2)
- HSPH1 (heat shock protein family H (Hsp110) member 1)
- IFT122 (intraflagellar transport 122)
- IQSEC3 (IQ motif and Sec7 domain ArfGEF 3)
- JMJD7 (jumonji domain containing 7)
- KAT7 (lysine acetyltransferase 7)
- KHDRBS3 (KH RNA binding domain containing, signal transduction associated 3)
- LOXL1 (lysyl oxidase like 1)
- MAU2 (MAU2 sister chromatid cohesion factor)
- MBNL2 (muscleblind like splicing regulator 2)
- MELK (maternal embryonic leucine zipper kinase)
- MISP (mitotic spindle positioning)
- PKP3 (plakophilin 3)
- PLEKHH3 (pleckstrin homology, MyTH4 and FERM domain containing H3)
- POP4 (POP4 ribonuclease P/MRP subunit)
- PPIL2 (peptidylprolyl isomerase like 2)
- PRY (PTPN13 like Y-linked)
- PTK2B (protein tyrosine kinase 2 beta)
- SH3BP5 (SH3 domain binding protein 5)
- SPICE1 (spindle and centriole associated protein 1)
- STK38 (serine/threonine kinase 38)
- SYNGR3 (synaptogyrin 3)
- TLCD3A (TLC domain containing 3A)
- UBQLN2 (ubiquilin 2)
- ZNF586 (zinc finger protein 586)

Down-regulated or lower (40):
CLPP, CD3G, IFT22, PCM1, CDC20, P4HA2, GRM8, ANGPT2, CARMIL1, SFN, LSM14A, DNPEP, PBX1, CALU, DYRK1B, GPR161, ZNF821, ARID5B, CCL18, SLC30A3, SYK, ARL3, ADAMTS7, SFI1, COL4A3,
CCHCR1, ALDOC, CD164, RASA1, TM4SF1, ATP6V0E1, NFIB, DPYD, DOCK9, DHX38, GAR1, PPP2R5B, ADD3, PMEPA1, MARS1
